Perturbed factor: NPAT (DataSet_03_201)
Organism: Homo sapiens
Source: KnockTF
Method: differential expression after knockdown or knockout of a transcription factor or cofactor; direction is not given

Most changed genes, in the source's order (500):
CRISPLD2, SERPINB2, MC5R, ADM, MYCT1, RND1, BDKRB1, DLL1, H2AC11, DKK1, CD180, PEG10, NGFR, LGR5, ARC, PDK4, ZNF280A, TCN1, VASN, H2AC15, EXOC3L2, TMEM156, NPAT, DLL4, PELI1,
PCDH8, H2BC13, SNAI1, SEMA6A, SNORD114-26, BIRC3, STC1, XIRP1, H3C10, POTEKP, GADD45B, KYNU, CRABP2, ENPP2, PRTG, H2BC11, CALB1, EPCAM, PRDM1, IL11, ATP6V0D2, CCR4, HEY1, UCA1, CA2,
BAMBI, RRAD, ARL6IP5, MMP13, WIPI2, GABRB2, FGFR3, SYNE1, DHRS2, RHOB, RHOJ, NFATC2, PGF, H19, NKD1, METTL2B, CHRM4, LIN28A, PIGH, TXNIP, SAMD9L, FZD8, GXYLT2, AQP3, CYP11A1,
RELN, LZTFL1, PI3, GSG1, ATP1A3, PCDHB14, MYPN, KRTAP19-5, PROKR2, SLC4A4, EVI2A, NR4A1, MGAM, HAPLN1, SHISA2, TMEM71, HEPHL1, HSPA2, THRB, PCDHB11, HSD17B7, CUBN, LUM, SEMA3E, ID4,
FAM43A, CCNA1, ZFP30, GCH1, ENAM, MKNK2, UCN2, JUP, OSGEPL1, C3, PPL, MANEA, CEBPA, H4C1, PCDHB8, CDH1, RBM8A, NID2, EREG, GABRG2, MARCO, TKTL1, AFF3, TMEM63C, LINGO2,
FBXO32, BAIAP2, STC2, EPHA4, PLA2G4A, MGST1, GSTA4, PARD6B, CNTFR, ZNF737, CDH12, WDR47, DET1, RAB11FIP1, GNAQ, IGFBP5, TSPAN7, TM4SF18, H3C4, SYNE2, PKIA, LYPLA1, HORMAD1, CDO1, COL6A3,
SDK2, CYB5R4, CBX4, TNFRSF10D, TGFA, ARV1, TNFSF9, CEACAM20, STX16, CD96, RHEBL1, RPL23AP53, UNC5B, BBS4, FBN1, CORO1A, BMP6, MAP3K8, H1-1, C20orf96, FLNC, COL17A1, SLC30A3, FAM90A1, H2BC4,
RPL31, LDAH, BCAS1, ITGB8, ZNF260, SLC12A8, SLIT2, BCORL1, TMSB15B, GNPDA2, SLCO2A1, RBM24, LRRN4, CCNI, KCNRG, ZNF844, PIGB, H2BC14, PCDH7, E2F5, VAMP4, H3C1, PLEKHA6, B3GALT1, ZNF367,
MIDN, SPTLC3, CEP43, CAV2, ZHX2, ADAMTS17, PELI2, EEPD1, ABCB1, IQGAP2, ATP9A, LRP1, CYP2A6, NEFH, BMP5, KLK6, NIPSNAP3A, LAMA5, GMFG, POTEC, RPL3L, CALB2, HOXD1, SPRYD4, TCEAL3,
SOCS1, HNMT, SGK1, ALPK1, G0S2, LRRC4B, ABCA5, CRYZ, H2AC21, TLR3, CHAC2, RASL11B, ATP1B2, TOX, LRRC15, ARHGEF35, UBLCP1, PCDHB5, H4C5, CNTNAP3, FIG4, CPA2, H4C4, GPR19, PRKCD,
PLXNA3, DUSP5, EMILIN2, ATG4C, RIGI, ARL4D, PTCH1, COQ3, SFXN1, SIK1, TAGLN, SERPINA1, SH3BGRL, SNAI2, FGD5, ID2, DDIT4, HES7, ZNF354B, ZNF32, ARB2A, RBBP9, GCNA, NPPC, CDK5,
CKB, MDGA1, TUBB2B, H4C3, METRNL, SYCP2, MSI1, PCDHB13, H2BC7, PGAP3, LBH, XAGE5, ADIPOR1, ANGPT2, ATXN7L1, TMEM106B, ZMAT5, NEFL, ALPP, MIRLET7A2, DUSP18, BBS10, KISS1, BAIAP3, TBX4,
PNPLA2, GK3, WNT9A, CCL2, GLT8D2, CHKA, MGST3, IFT70B, CCDC125, MEX3B, KRT222, PDZRN3, CAV1, PLXDC1, GABBR2, CREB3L1, SRR, LAPTM5, GFPT2, ADCY9, ALG14, BTBD6, IRF8, ITPR1, MEGF10,
MYO1D, METTL4, MTFP1, H2AC13, NT5E, SNAP23, PCDHB10, RNF122, KCNC3, TTC9, CHRNA9, ODF2L, EXTL2, R3HDM2, H2BC21, INSR, TCF21, EFNB1, IQCK, TMEM45A, ETFDH, NBPF4, AKAP12, PAG1, IL32,
CNNM4, QPRT, ERCC6L, SEMA3C, MEIS3, TGM4, NRN1, LY6K, RGL1, CRLF1, TMOD2, ARHGEF18, CYB5A, TPMT, HBEGF, DEFB115, TXNDC12, FHIT, THAP6, CYP4F2, WASHC3, ERI2, SLC9A1, CHST15, GAST,
PPP1R3C, RPS3A, CHST4, SEMA6D, ZFP2, SERTAD4, ELAVL2, GTSF1, SVBP, MGAT4A, HIC2, SPA17, CRTAC1, MUC15, PIM1, WDR89, SLC6A16, NEDD9, ATF3, POLR2A, ACTA2, ERC1, DSP, CDR1, DTWD1,
STYK1, HCG4, DENND2C, RPL23A, C5orf22, C2orf42, FRG2C, KIAA0040, CASS4, SYS1, TSPYL2, TFPI, NLRP10, H3-4, KIF5C, TRUB1, COPS7A, SKA2, NEFM, PLEKHH2, SSX1, GPR155, SIX2, TNNI3, ACTBL2,
GDF15, LRRC23, NXF1, VEGFC, KRT75, GPR65, LCN2, RAB14, FAM117A, PLD5, SULT1B1, PHLDA2, JAKMIP2, CHMP4C, JAG1, COMMD2, UNC13D, LMAN1L, SPHK1, DEPDC1, NOTCH1, REN, KRTAP4-12, RBMS1, ARHGAP26,
NUP210, PSMD10, LCK, ARPC4, EDEM2, DACT1, ERN1, SYNPO2L, CSF1R, LUC7L2, ZDHHC2, IGFBP7, C6orf136, EPHB1, DNAJC24, ZCCHC4, ELFN1, PSMD5, SERAC1, IGF1R, SCOC, CNTF, GIN1, NUDCD2, RNF39,
H4C2, PHRF1, ZNF502, UCN, NRM, CACNA1H, ZNF583, PDGFRB, NPTXR, RYR2, RERG, RASGEF1B, MAP9, JAG2, TES, EFHC1, SDHC, DYRK4, COL1A1, DENND3, TTPA, PSENEN, IGSF3, RPP38, ELK4
